Organism: Mus musculus (genes given as human orthologs)
Source: ChEA3 benchmark signatures
Content: genes that go up after a single transcription factor is knocked out, knocked down or overexpressed (GEO study)

Genes (234):
ACAA2, ACADM, ACO2, ACSL1, ACTB, ACTC1, ACTG1, ADAM23, ADH1A, ADIPOR2, AGT, ALAS1, ANGPTL2, ANXA2, ARF1, ARF5, ARFGAP2, ATF4, ATP5F1A, ATP5PO, ATP6V0E2, ATP6V1G1, BANP, BASP1, BGN,
CAPN6, CAVIN2, CCT4, CCT7, CD24, CD9, CEBPD, CMPK1, COL1A1, COL1A2, COL4A2, COL6A1, COL6A3, COX5B, COX6A1, COX7A2L, COX7C, CPNE6, CPT1A, CREB3L1, CS, CST3, CYB5A, CYC1, CYCS,
DAP, DDAH2, DDIT4, DEGS1, DHRS1, DNPEP, DSCAML1, ECH1, EEF1A1, EFS, EIF3C, EIF3D, EIF4A1, EMP1, EPHX2, ETFA, F3, FABP5, FKBP1B, FKBP5, FOXO4, FSCN1, FTO, FZD2, GNAS,
GOT2, GPC1, GPR12, GPR137B, GPR50, GSTM1, GSTM3, GTF2F2, H1-0, H3-3A, HCFC1R1, HCN3, HK1, HLX, HPRT1, HR, HSD11B1, HSP90AB1, HSPA8, HSPD1, HSPE1, IER2, IFT88, IGDCC3, INPP4A,
KCNJ9, KCNK2, KLF10, KRT35, KRT36, KRTAP3-1, LGALS1, LIPE, LMNA, LPL, LRRC58, LTBR, LXN, MED27, MGST3, MRC2, MTHFD2, MTPN, MYADM, MYBBP1A, MYL12B, NAXE, NEDD4, NR4A1, NRBP1,
NSA2, NUP188, NUTF2, P4HB, PABPC1, PABPC4, PCOLCE, PCP2, PDHB, PDK4, PEX11A, PFDN6, PHB2, PHLDB1, PIGS, PIK3R2, PIM3, PLAT, PLIN2, PLIN4, PLK2, PLK3, PLP2, PNPLA2, POLM,
POSTN, PPA1, PPIA, PPP2R1B, PRDX1, PRDX4, PSAP, PSAT1, PSD, PSMA3, PSMA5, PSMB3, PSMB7, PTPRU, RACK1, RARS1, RBM3, RETN, RGS2, RNPEP, RPL10, RPL10A, RPL13, RPL19, RPL21,
RPL22L1, RPL23A, RPL27A, RPL28, RPL3, RPL37, RPL5, RPL6, RPL7, RPL7A, RPLP0, RPS10, RPS15A, RPS2, RPS23, RPS26, RPS27A, RPS28, RPS4X, RPS5, RPS6, RPS7, RRAGA, S100A10, S100A11,
S1PR3, SELENOF, SERPINF1, SERPINH1, SLC25A1, SLPI, SMARCD1, SNRPB, SNX9, SPARCL1, SPP1, SPRR1B, SQSTM1, SSR3, ST13, STAT5A, STT3B, THAP4, TIMM17A, TMSB10, TSC22D1, TSPO, TTC33, TUBA1B, TUBA1C,
TXNIP, UBB, UBC, UGT1A10, USP25, VCAN, VWA7, WDR81, YBX1

Experiment: PPARG OE MOUSE GSE2192 CREEDSID GENE 862 UP
